Organism: Homo sapiens
Source: Harmonizome dataset Tahoe Therapeutics Tahoe 100M Perturbation Atlas
Set type: drug perturbation
Association: gene-drug perturbation associations by differential expression of gene following drug perturbation
Measurement: gene expression by RNA-seq

Increased expression (100):
FRMD6 HSP90B1 ERO1A ZEB1 KMT2E EEF1A1 HDAC9 TTC3 FNDC3B INTS6 OGA VMP1 PRELID2 ASH1L ASAP2 MDM2 EEF2 HIVEP2 RUNX1 PICALM ASCC3 KDM2A CAPRIN2 FKBP15 WNK1
NUP58 KDM6A DSCAM HSPA5 MYH9 PGM3 APLP2 HELZ BRD4 KMT2C SETD5 CALU LCORL PTMA SEC31A IQGAP1 ETS1 SFPQ POLR2A TRA2A EIF5 EPB41L2 SRRM1 RCOR1 RAB6A
SPATS2 XPC SLC7A11 GFPT1 RLF KTN1 SAMD4A CORO1C PHIP USP3 AAK1 TOP1 BCAS3 CNOT1 CTNNA1 FUBP1 RB1 UBR5 COPA SND1 GOLGB1 P4HB PHF3 AGO3 ZFAND3
GOLGA2 KPNA4 ADAM17 FMNL2 LAMC1 KDM3B GLS2 CBFA2T2 RPL7 FAM193A NAP1L4 SRP54 CAMTA1 CARD16 TAF15 PPME1 HYOU1 DIAPH1 SEC24A PTPRG PTPN14 RBM39 SGMS2 SBNO1 MCL1

Decreased expression (100):
MT2A, SERPINE1, IFI16, DLC1, STAT1, RPL12, STC1, SMURF2, FLNB, IMMP2L, TPT1, SLC38A2, BNC2, MTAP, DDX5, MMAB, CALD1, ADAMTS6, G0S2, ASPH, FRMD4A, ACTG1, ANTXR2, ITGB1, TCF12,
DDAH1, RPL30, RPLP0, ZNF438, ALCAM, RPS2, LDHA, ANK2, SAMD12, TMSB10, TFPI, RPS12, TTR, LOC112694756, PGK1, ZC3H12B, GLRX, HSPD1, HSP90AA1, CCDC91, SSR3, BZW1, SCD, PALM2AKAP2, RPS21,
RPS6, CAPN2, SERBP1, FHIT, ANXA2, RSL1D1, RPS24, RPS3, HLA-C, RPL34, RIGI, LPP, RPL11, TMEM41B, RPL35, PARP4, RPS4X, TEX10, SMYD3, RPS27A, GAPDH, CDK6, ZBTB20, PTPRF, RBPJ,
RPL9, RPL26, MYL12A, HSD17B12, EFNB2, ENO1, PLSCR1, IFI6, NAV3, EXOC4, RAB3IP, NPC1, NAP1L1, ERBIN, KDSR, ZFP36L1, NOP56, RPL22L1, JMJD1C, RPL32, RPL36A, ERC1, TM4SF1, RPL7L1, ARHGAP22

Gene set: Cloxacillin (sodium)_RKO
Cloxacillin (sodium) perturbation in RKO cell line (Tahoe Therapeutics)
